Organism: Mus musculus
Source: Enrichr library HDSigDB Mouse 2021
Set type: gene signatures collected for Huntington's disease research
Resource: https://www.hdinhd.org/

Genes (32):
- Epha4 (Eph receptor A4)
- Rab11fip4 (RAB11 family interacting protein 4 (class II))
- Dlgap3 (DLG associated protein 3)
- Rab15 (RAB15, member RAS oncogene family)
- Cap2 (cyclase associated actin cytoskeleton regulatory protein 2)
- Stk32c (serine/threonine kinase 32C)
- Septin5 (septin 5)
- Ppp1r37 (protein phosphatase 1, regulatory subunit 37)
- Rab40c (Rab40C, member RAS oncogene family)
- Dgkz (diacylglycerol kinase zeta)
- Bzw2 (basic leucine zipper and W2 domains 2)
- Nsmf (NMDA receptor synaptonuclear signaling and neuronal migration factor)
- Rtn4rl1 (reticulon 4 receptor-like 1)
- Cdkl5 (cyclin dependent kinase like 5)
- Camk2a (calcium/calmodulin-dependent protein kinase II alpha)
- Nagpa (N-acetylglucosamine-1-phosphodiester alpha-N-acetylglucosaminidase)
- Npas2 (neuronal PAS domain protein 2)
- Chn1 (chimerin 1)
- Rundc3a (RUN domain containing 3A)
- Actr3b (ARP3 actin-related protein 3B)
- Clstn1 (calsyntenin 1)
- Dmtn (dematin actin binding protein)
- Ppp2r2c (protein phosphatase 2, regulatory subunit B, gamma)
- Ncs1 (neuronal calcium sensor 1)
- Ppp1r9b (protein phosphatase 1, regulatory subunit 9B)
- Poldip2 (polymerase (DNA-directed), delta interacting protein 2)
- Map3k10 (mitogen-activated protein kinase kinase kinase 10)
- Extl1 (exostosin-like glycosyltransferase 1)
- Dusp14 (dual specificity phosphatase 14)
- Myo5a (myosin VA)
- Dlgap4 (DLG associated protein 4)
- Gpr61 (G protein-coupled receptor 61)

Set: HTT-ATXN1 Shared Co-Expressed Genes In HD-associated Brain Region PMID29249939
Study: PMID:29249939
